CPC010 MCF7 24H-mw-ras12-10.0
Homo sapiens, Enrichr library LINCS L1000 Chem Pert

Set type: genes differentially expressed after treatment with a drug or compound
Resource: https://clue.io/

Up-regulated or higher (208):
AASS, ABCA5, ABCA6, ABCC5, ACTG1, ADAM22, ADAM23, ADCY2, ADCYAP1, ADH5, ADRA1A, AHNAK, AKR1B1, ALDOB, ALX3, AMACR, AMZ2, ANKRA2, ANKRD12, ANP32A, ANXA2P1, AP1M2, APEH, APOE, AQP7,
ARHGAP19, ARHGAP25, ARHGEF10, ARHGEF3, ARIH2, ARPC2, ASB4, ASMTL, ASRGL1, ATP11B, ATP5F1D, ATP6V1E1, ATRAID, AZGP1P1, B3GALT1, B9D2, BAX, BCAN, BHLHE40, BHMT, BNC2, BTN3A3, C11ORF48, C6orf62, CACYBP,
CAPG, CAPZA2, CAV2, CAV3, CBLL1, CCDC22, CCKAR, CCL25, CCR3, CCR9, CD81, CDC40, CDC42EP4, CDHR1, CENPI, CEP192, CEP72, CEP76, CFH, CHD1L, CHMP1B, CHP2, CHPF2, CHRNA9, CLDN7,
CLN3, CMAS, CNMD, CNTN1, COL1A1, COL4A3, COL8A2, COLGALT2, CPD, CRAT, CRBN, CREB1, CREB3L1, CRY2, CSPG5, CT62, CTRB2, CYLD, CYP2W1, DCAF6, DDX18, DDX56, DHX9, DIAPH2-AS1, DICER1,
DMAC2L, DNAI2, DNASE1L1, DNMT3L, DPM2, DR1, DRD2, DTL, DUX1, DYNC2LI1, DYNLT1, EDEM3, EFNB2, EIF4E, ELAVL1, EMILIN1, ENDOU, EP300, EPHA3, ERGIC3, ERLIN1, ESR1, F13B, FAM149B1, FAM53C,
FBXL12, FOXC2, FOXRED2, GAS2, GBX2, GFI1, GLRA3, GNAS, GPC1, GRN, GUCY1B1, H2AC11, HEBP1, HEMK1, HIGD1A, HLF, HLTF, HNF4G, HNRNPH2, HRC, HSD17B11, HSPB1, HSPH1, ICAM3, IFT122,
IGHM, INPP5D, JPT2, KCNJ12, KLHL21, KNL1, LAMP5, LOXL1, MAIP1, MBNL1, MBNL2, MELK, MPC2, MPIG6B, MVB12B, NOSIP, NR0B1, NR0B2, NRL, NUP62, PAX4, PKP3, PLCE1, PMM2, POLR1HASP,
PPARG, PRKAG2, PRPF18, PTK2B, RBMS1, RBMX, REEP5, SH3BP5, SLC27A3, SMC1A, SNCA, STIMATE, SYNGR3, SZRD1, TANK, TBC1D1, TLCD3A, TMEM258, TP53, UBQLN2, VAV3, VWA7, XYLB, ZC3H7B, ZNF586,
ZNF839, ZNF84, ZNF93, ZNHIT1, ZNRF4, ZP2, ZPBP, ZRSR2

Down-regulated or lower (259):
ARMC8, ALDOA, COL5A1, TAPBPL, MPP3, ATP6V1D, COPS7B, TOX4, CCDC33, ANKLE2, DEGS1, LAGE3, CAPNS1, ARHGDIB, CD163, GNB3, TIMM17B, ABCC6, ASB1, GAR1, ADSS2, TGFBR2, GPR161, FRMD4A, C14orf93,
DENND1B, ATP8B2, ANKRD2, PSME2, CAPN9, RETREG2, TMCO1, ERLIN1, DBN1, SYNE2, CDC14A, GABRG2, CD86, CCT8L2, CYP2C9, CACNG1, BAZ2A, AKTIP, ANXA3, EGFR, BCAR3, ADCY9, C2CD2, MIF, CIITA,
CRYAB, BCL6, RPL39L, EIF5A, MIIP, EED, CCL18, GPATCH3, CCZ1, ADGRB3, BMAL1, CLN3, CD47, CNIH1, NRIP3, FGFR2, GK, CLSTN1, GABRA5, BABAM2, ANAPC5, CRYBB1, ARHGEF10, CLTC, CES3,
COPS8, FMO2, ARHGAP35, CMA1, ANK1, FXYD3, HAUS7, FUBP1, GRK3, GML, CD4, GAS7, QKI, CIAO3, AGFG1, GGNBP2, ELAVL4, ACTB, COL1A1, ACOX1, APPBP2, CD80, ARHGAP32, DYRK2, CNOT4,
COX7A2, CD84, ATIC, DUSP7, GFI1B, FBRS, MYL9, CLCNKB, MAPK9, DSP, CACNG2, CDHR5, ARHGEF40, ANKHD1, ADGRA2, DNPEP, ELMO1, H2AC6, CD3G, OXCT1, BTN3A1, CAPRIN1, EPM2A, H2BC5, KIFBP,
STAT5B, AASDHPPT, POP4, CDKL5, GPM6A, CREBBP, CHRNE, PIP4K2B, H2AC8, SACK1E, HPCA, CXCL2, CRK, ASTN1, ELAVL1, ADI1, GUCA2B, FLAD1, COA1, DICER1, KRT31, CENPA, CDC16, FOLH1, DSN1,
NR2E3, LRRC41, CPSF7, CTRL, CLBA1, ANKRD36BP2, COCH, EID1, GATA3, GUCY1A2, ARHGAP33, NENF, HBB, DNAJA2, KLF15, FGF18, TRAPPC6A, CCDC40, MTCL1, TRAM2, RAB31, PPP1R14B, ALDOC, USP29, CD7,
DYNLL1, COX7B, CTTN, ATP5MJ, ARL6IP4, PPP1R13B, DCAKD, NRIP2, ARAP3, ANKRD12, ATP2A3, ALDH3B1, DUSP3, ATP9A, GNAS, ADAM5, GTF2A1, ANKRD27, CCR1, DCP1A, SATB1, GRIN1, CLCA2, WBP1L, DEK,
ADCY1, TARBP1, FRAT2, KCNK15, DENND3, IL1R1, JMJD6, NRP1, ASMT, CLEC5A, MSH6, EIF4G1, GABBR2, CDH18, NRSN2, CSGALNACT2, GPX7, IFT81, H2AC4, ARSB, ETF1, ZNF862, CASP10, ARL1, TOR1A,
MNAT1, CHD3, ACTR5, FCAR, CAPN3, ZC2HC1C, MIR9-1HG, AHCYL2, DBP, FERMT2, AMH, ACKR4, BCAP29, WIPF2, CD164, SLC2A9, ALAD, APAF1, WASF3, ASB8, RAB27A, CANX, LBR, GPLD1, AMD1,
NRTN, LSR, CD6, COL4A6, DAXX, IKBKE, ATP6V0C, ATP8B4, HNRNPC
